Set: DDR1 knockdown 96h A375
Species: Homo sapiens
Database: Enrichr library L1000 Kinase and GPCR Perturbations
Set type: genes differentially expressed after knockdown, knockout, mutation or overexpression of the named gene
Resource: https://clue.io/

Up-regulated or higher (300):
ACE, ACTR2, ADAMTS12, ADGRB1, ADGRV1, ADRA1A, ADTRP, AGBL3, AKAP11, ANGPTL3, ANP32CP, ANXA2P1, AP3D1, APOF, ARHGEF15, ASIC3, ATP6V1C1, AVPR1A, B3GALT1, BBS9, BFSP2, BIRC2, BMP10, BMP8B, BNC1,
BTRC, C5AR2, CADM3, CASS4, CD1B, CD40, CD6, CDH20, CDR1, CFHR4, CGGBP1, CHEK2, CHRNA6, CHRNB4, CKMT2, CLEC16A, CNTFR, COBL, COQ8B, CPNE6, CPTP, CROCCP3, CRYBA4, CRYGA, CTAGE11P,
CYP11B1, CYP4A22, CYRIA, DCLRE1C, DIAPH2-AS1, DIPK2B, DKFZP434A062, DKFZP434C153, DNAI4, DRC9, DRD3, DTX3, EDN2, EFNA2, ELOA2, EMX1, ERCC4, FAM186A, FARP1, FCGR1A, FEZF2, FGF5, FLJ11292, FLJ42627, FN3K,
FOXH1, FOXK2, FOXP3, FRAS1, FRMPD4, GABRA3, GABRB2, GABRG2, GDF10, GIPR, GJA8, GNAT2, GNB3, GNG13, GOLGA6A, GPLD1, GPR162, GPR176, GRK1, GRM5, GUCA2B, GYS2, H2AC4, H2AC6, H2BC13,
H3C12, H4C1, H4C7, HCN4, HIF3A, HNRNPA3P1, HSPB3, HTR7P1, IDUA, IFNA1, IFNA8, IFT27, IFT74, IL1RAPL2, IL25, IL2RA, IRF3, ITGAV, KANSL1L, KCNA1, KCNH1, KCNJ10, KCNJ5, KCNQ3, KCNQ4,
KCTD17, KCTD20, KIAA0753, KIAA1549L, KIR2DL4, KISS1, KLF3, KLHL35, KLHL4, KLK15, KLKB1, KLRA1P, KRTAP9-9, KXD1, LARP6, LATS1, LBX1, LCOR, LDB3, LGALS14, LGI1, LOC100093698, LOC100131825, LOC100505960, LOC100507424,
LOC1720, LOC220077, LPAL2, LRIG2, LRIT1, LRRC3, LTA4H, LUZP4, MAMLD1, MANBA, MAP2K4, MAPK11, MARK3, MCF2L2, MED25, MIA2, MOGAT2, MRPL35, MTAP, MTMR7, MTNR1A, MTRF1L, MUSK, MYO7B, N4BP2L2-IT2,
NCKIPSD, NEBL, NEUROG2, NOP14-AS1, NOX3, NTNG1, NUDT9, OCLM, OGA, OPN1SW, OR11A1, OR2B2, OR2C1, OR2J3, OR7C1, OR7E87P, P2RX2, PACS1, PAX3, PBOV1, PCDH11Y, PCDH8, PCDHGA11, PDE1B, PEX5L,
PILRB, PLA2G2F, PLCH1, POLR1HASP, POU2F3, POU6F2, PPARA, PPARD, PPBPP2, PPP1R10, PPP4R4, PRKACA, PRKCE, PRKG1, PRO2012, PRX, PTK2B, PTPN1, PVT1, QPCTL, RARS2, RECK, RGR, RGS11, RGS14,
RIMS1, RIOK3, RNF24, RPS2P45, RPS6KA5, RPS6KA6, SARDH, SCN11A, SCN8A, SHC3, SHOX, SIKE1, SLC22A13, SLC25A42, SLC5A4, SLC6A7, SMARCA2, SNX13, SPDEF, SSTR2, SSTR3, ST7L, STAM2, STK4, SUGP2,
SYN2, TAC3, TACR1, TACR3, TARS2, TBX1, TBX2, TBX4, TECTA, TEK, TEX12, TEX13A, TEX13B, TEX41, THRB, TMEM143, TMEM156, TOP6BL, TP73, TPSD1, TRIM45, TRIP11, TRPC2, TRPC5, TSSK1B,
TTC22, TTLL3, TTLL5, UBASH3A, USP20, VGF, VPS13B, VPS26C, VPS53, WNT1, WRNIP1, XCR1, XYLB, ZBTB32, ZNF221, ZNF224, ZNF407, ZNF41, ZNF440, ZNF518A, ZNF549, ZNF771, ZNF780B, ZNF79, ZXDB

Down-regulated or lower (300):
ABCD4, AFG2B, AFG3L2, AGBL5, AHR, AKR7A2, ALDH1A3, ALG12, ALG8, AMBRA1, ANKRD27, ANKS1A, AOC4P, ARFIP2, ARL5A, ARPC5L, ARR3, ASF1B, ATF6B, ATG9A, ATP5MG, BIRC5, BLVRA, BRPF1, C12orf43,
C1D, C6orf15, CACNG1, CAVIN1, CCDC7, CCDC86, CCNA2, CDC20, CDC25C, CDR2L, CDT1, CEBPZ, CENPA, CENPS, CFAP70, CFAP74, CHCHD3, CHRNA2, CHST3, CLPTM1, CNDP2, COL4A1, COMMD4, CRYGC, CSF1,
CSTF2T, CYTH1, DAZAP1, DAZAP2, DCLRE1B, DCP2, DDRGK1, DDT, DDX54, DNAAF2, DNAJB12, DNAJC9, DNMT1, DPF3, DUS1L, E2F6, EEF1A1, EFCAB6, EML3, ERG28, EXOSC2, F12, FAM3A, FANCA, FASTKD2,
FBXO24, FCN2, FEV, FEZ2, FKBP15, FKBP3, FOXE3, GABPB1, GCC1, GET3, GLRX3, GLT8D1, GNAS, GNG11, GORASP1, GPR107, GPR137B, GUCA1B, HADHA, HAPLN1, HDAC3, HEATR3, HEMK1, HGH1, HIGD2A,
HMGN2, HMOX2, HOXC13, HSD17B11, HSF2, IAPP, ICMT, IL21, IL22, INCENP, INS, IP6K1, IRS4, ITGB5, ITGB8, JRK, KAT8, KCNC3, KHDRBS1, KIF1C, KIF2C, KIFC1, KIR3DX1, KRT37, KRT84,
LAD1, LCP1, LDHAL6B, LDHB, LMO1, LOC100129250, LOC157627, LOC644450, MAFK, MAP3K14, MED28, MIA, MIEF1, MPZ, MRPL33, MRPL42, MRPS16, MRPS35, MTNR1B, MYBPC3, MYF6, MYH2, NAA60, NAA80, NDC1,
NDUFA2, NDUFAB1, NDUFB1, NDUFB6, NHP2, NKAIN1, NLE1, NMRK2, NOC2L, NPAS3, NR2F6, NSD2, NUBP2, NUDT13, NUP188, OR10C1, OSBPL10, PANK4, PCDHA9, PCNA, PCSK7, PCYT2, PDHX, PGRMC1, PHB2,
PIGQ, PIK3R4, PIN1P1, PKMYT1, PLA2G3, PLK3, PMPCA, POLE3, PPP1R8, PPP2CA, PPP2R2B, PRKAA1, PSMA4, PSMD8, PTTG3P, PUF60, QRICH1, RAB14, RAB1B, RAD23B, RAP1GDS1, RBP3, RCC1L, RDH8, RIF1,
RIOX1, RPL11, RPL13P5, RPL19, RPL22, RPL23A, RPL30, RPL32, RPL41, RPL9, RPLP0, RPN2, RPS10, RPS13, RPS2, RPS25, RPS4X, RRAGA, S100A13, SAMM50, SAR1A, SCARB1, SCML2, SDHB, SDR39U1,
SEC13, SF1, SHPK, SIPA1, SLC12A4, SLC16A4, SLC16A5, SLC19A1, SLC25A11, SLC25A36, SLC29A2, SLC35B1, SLC66A3, SLC6A20, SLC6A6, SLC9A5, SMG5, SMS, SNHG20, SNUPN, SRSF10, SS18L2, STOM, STX17, SUMO1,
SUV39H1, TAPT1, TAS2R7, TBC1D10B, TBC1D22B, TEDAR, TEX10, TFIP11, THTPA, TMED1, TMEM106C, TMEM11, TMEM97, TMPO, TOE1, TOM1, TOR1A, TRIM14, TRIM28, TRMT5, TSKU, TSNAX, TUBA1B, TUBA1C, TUFM,
TXLNGY, U2SURP, UBL4A, UBOX5, UCP3, ULK4, UNC93B1, UQCC1, USP48, USPL1, UTP11, VTI1B, WDR3, WNT8B, XBP1, YES1, YIF1B, YTHDF3, ZBTB25, ZC4H2, ZNF132, ZNF197, ZNF384, ZNF821, ZNRF4
